BRD-K49669041_BX-912_HEPG2_24_h_10_um
Homo sapiens, Harmonizome dataset LINCS L1000 CMAP Signatures of Differentially Expressed Genes for Small Molecules

Set type: small molecule perturbation
Association: gene-small molecule associations by differential expression of gene following small molecule perturbation
Measurement: gene expression by L1000 assay

Increased expression (105):
- AKAP12 (A-kinase anchoring protein 12)
- COTL1 (coactosin like F-actin binding protein 1)
- CEACAM1 (CEA cell adhesion molecule 1)
- ATF3 (activating transcription factor 3)
- GPRC5A (G protein-coupled receptor class C group 5 member A)
- ATP9A (ATPase phospholipid transporting 9A)
- KRT23 (keratin 23)
- TACSTD2 (tumor associated calcium signal transducer 2)
- ANXA3 (annexin A3)
- TM4SF1 (transmembrane 4 L six family member 1)
- ATP2A2 (ATPase sarcoplasmic/endoplasmic reticulum Ca2+ transporting 2)
- F2RL1 (F2R like trypsin receptor 1)
- SOX4 (SRY-box transcription factor 4)
- LPIN1 (lipin 1)
- TXNIP (thioredoxin interacting protein)
- TXNRD1 (thioredoxin reductase 1)
- SLC12A2 (solute carrier family 12 member 2)
- DUSP6 (dual specificity phosphatase 6)
- PAM (peptidylglycine alpha-amidating monooxygenase)
- CFLAR (CASP8 and FADD like apoptosis regulator)
- SPTBN1 (spectrin beta, non-erythrocytic 1)
- TXN (thioredoxin)
- AGTR1 (angiotensin II receptor type 1)
- KLF10 (KLF transcription factor 10)
- CLEC2B (C-type lectin domain family 2 member B)
- DAB2 (DAB adaptor protein 2)
- ZMYND8 (zinc finger MYND-type containing 8)
- CDKN1C (cyclin dependent kinase inhibitor 1C)
- ABCG1 (ATP binding cassette subfamily G member 1)
- CD52 (CD52 molecule)
- THBS1 (thrombospondin 1)
- CASP4 (caspase 4)
- ETS2 (ETS proto-oncogene 2, transcription factor)
- ATP1B1 (ATPase Na+/K+ transporting subunit beta 1)
- MAP1LC3B (microtubule associated protein 1 light chain 3 beta)
- NEBL (nebulette)
- H2AC6 (H2A clustered histone 6)
- EMP1 (epithelial membrane protein 1)
- PRNP (prion protein (Kanno blood group))
- ANXA1 (annexin A1)
- MMRN1 (multimerin 1)
- HECA (HECA ribonucleoprotein granule regulator)
- C1orf116 (chromosome 1 open reading frame 116)
- DHRS7 (dehydrogenase/reductase 7)
- YBX3 (Y-box binding protein 3)
- ATP1B3 (ATPase Na+/K+ transporting subunit beta 3)
- DUSP22 (dual specificity phosphatase 22)
- TGFBR2 (transforming growth factor beta receptor 2)
- SGK1 (serum/glucocorticoid regulated kinase 1)
- AREG (amphiregulin)
- SERINC1 (serine incorporator 1)
- LCN2 (lipocalin 2)
- MAFF (MAF bZIP transcription factor F)
- SELENOP (selenoprotein P)
- TRAF5 (TNF receptor associated factor 5)
- GSN (gelsolin)
- MGLL (monoglyceride lipase)
- QPCT (glutaminyl-peptide cyclotransferase)
- CD55 (CD55 molecule (Cromer blood group))
- PELI1 (pellino E3 ubiquitin protein ligase 1)
- SERTAD2 (SERTA domain containing 2)
- TCF4 (transcription factor 4)
- MAPRE2 (microtubule associated protein RP/EB family member 2)
- MIR22HG (MIR22 host gene)
- STS (steroid sulfatase)
- PARVA (parvin alpha)
- KLF9 (KLF transcription factor 9)
- KLF6 (KLF transcription factor 6)
- PKIG (cAMP-dependent protein kinase inhibitor gamma)
- LIMS1 (LIM zinc finger domain containing 1)
- INPP1 (inositol polyphosphate-1-phosphatase)
- PLCB4 (phospholipase C beta 4)
- CD59 (CD59 molecule (CD59 blood group))
- CD9 (CD9 molecule)
- 1060P11.3
- VOPP1 (VOPP1 WW domain binding protein)
- RNASE1 (ribonuclease A family member 1, pancreatic)
- EHF (ETS homologous factor)
- AKAP13 (A-kinase anchoring protein 13)
- STXBP1 (syntaxin binding protein 1)
- BBX (BBX high mobility group box domain containing)
- SDCBP (syndecan binding protein)
- RGCC (regulator of cell cycle)
- MBNL1 (muscleblind like splicing regulator 1)
- ITGA6 (integrin subunit alpha 6)
- MAP1B (microtubule associated protein 1B)
- GABRP (gamma-aminobutyric acid type A receptor subunit pi)
- CDKN1A (cyclin dependent kinase inhibitor 1A)
- GCNT3 (glucosaminyl (N-acetyl) transferase 3, mucin type)
- SERPINB5 (serpin family B member 5)
- TFPI (tissue factor pathway inhibitor)
- SMAD3 (SMAD family member 3)
- CRISP3 (cysteine rich secretory protein 3)
- FHL2 (four and a half LIM domains 2)
- ALDH1A3 (aldehyde dehydrogenase 1 family member A3)
- TMPRSS2 (transmembrane serine protease 2)
- ITGB5 (integrin subunit beta 5)
- MMP7 (matrix metallopeptidase 7)
- TFF1 (trefoil factor 1)
- LAMC1 (laminin subunit gamma 1)
- IGHM (immunoglobulin heavy constant mu)
- IFRD1 (interferon related developmental regulator 1)
- APOD (apolipoprotein D)
- CCN2 (cellular communication network factor 2)
- LXN (latexin)

Decreased expression (124):
- SDF2L1 (stromal cell derived factor 2 like 1)
- DHFR (dihydrofolate reductase)
- CHEK2 (checkpoint kinase 2)
- BIRC5 (baculoviral IAP repeat containing 5)
- GINS1 (GINS complex subunit 1)
- PDZK1 (PDZ domain containing 1)
- TK1 (thymidine kinase 1)
- MAD2L1 (mitotic arrest deficient 2 like 1)
- MCM10 (minichromosome maintenance 10 replication initiation factor)
- POLE2 (DNA polymerase epsilon 2, accessory subunit)
- PRIM1 (DNA primase subunit 1)
- POLR2E (RNA polymerase II, I and III subunit E)
- C5 (complement C5)
- MCM5 (minichromosome maintenance complex component 5)
- GATM (glycine amidinotransferase)
- RFC4 (replication factor C subunit 4)
- FEN1 (flap structure-specific endonuclease 1)
- C4BPA (complement component 4 binding protein alpha)
- GGCT (gamma-glutamylcyclotransferase)
- RXYLT1 (ribitol xylosyltransferase 1)
- DHCR7 (7-dehydrocholesterol reductase)
- SERPINA1 (serpin family A member 1)
- PREB (prolactin regulatory element binding)
- EBP (EBP cholestenol delta-isomerase)
- CHST2 (carbohydrate sulfotransferase 2)
- MRPL12 (mitochondrial ribosomal protein L12)
- CHI3L1 (chitinase 3 like 1)
- ASPM (assembly factor for spindle microtubules)
- LIG1 (DNA ligase 1)
- RNASEH2A (ribonuclease H2 subunit A)
- CEP55 (centrosomal protein 55)
- ANP32E (acidic nuclear phosphoprotein 32 family member E)
- CASP8AP2 (caspase 8 associated protein 2)
- TOP2A (DNA topoisomerase II alpha)
- SMC4 (structural maintenance of chromosomes 4)
- TPSAB1 (tryptase alpha/beta 1)
- AMDHD2 (amidohydrolase domain containing 2)
- ZWINT (ZW10 interacting kinetochore protein)
- GCAT (glycine C-acetyltransferase)
- LOC100505650
- SLC25A11 (solute carrier family 25 member 11)
- ADIRF (adipogenesis regulatory factor)
- DCXR (dicarbonyl and L-xylulose reductase)
- AKAP1 (A-kinase anchoring protein 1)
- DMD (dystrophin)
- SLC25A1 (solute carrier family 25 member 1)
- UCP2 (uncoupling protein 2)
- CLU (clusterin)
- TIAM1 (TIAM Rac1 associated GEF 1)
- SKP2 (S-phase kinase associated protein 2)
- KIF18B (kinesin family member 18B)
- SUV39H1 (SUV39H1 histone lysine methyltransferase)
- SORD (sorbitol dehydrogenase)
- BRCA1 (BRCA1 DNA repair associated)
- FASN (fatty acid synthase)
- SNRNP25 (small nuclear ribonucleoprotein U11/U12 subunit 25)
- RMI1 (RecQ mediated genome instability 1)
- GANAB (glucosidase II alpha subunit)
- ABCC6 (ATP binding cassette subfamily C member 6)
- HMOX1 (heme oxygenase 1)
- RAMP1 (receptor activity modifying protein 1)
- GINS2 (GINS complex subunit 2)
- SRM (spermidine synthase)
- C1S (complement C1s)
- VDAC1 (voltage dependent anion channel 1)
- COL1A2 (collagen type I alpha 2 chain)
- NPY1R (neuropeptide Y receptor Y1)
- AURKB (aurora kinase B)
- CCNA2 (cyclin A2)
- GSTZ1 (glutathione S-transferase zeta 1)
- MRPL57 (mitochondrial ribosomal protein L57)
- MCAM (melanoma cell adhesion molecule)
- NIPSNAP1 (nipsnap homolog 1)
- CDC6 (cell division cycle 6)
- HILPDA (hypoxia inducible lipid droplet associated)
- CENPA (centromere protein A)
- ALG8 (ALG8 alpha-1,3-glucosyltransferase)
- CEBPA (CCAAT enhancer binding protein alpha)
- CADM1 (cell adhesion molecule 1)
- MCM3 (minichromosome maintenance complex component 3)
- RRM2 (ribonucleotide reductase regulatory subunit M2)
- CDC25A (cell division cycle 25A)
- CFB (complement factor B)
- GALE (UDP-galactose-4-epimerase)
- PRDX2 (peroxiredoxin 2)
- OIP5 (Opa interacting protein 5)
- CDKN3 (cyclin dependent kinase inhibitor 3)
- C1R (complement C1r)
- SCD (stearoyl-CoA desaturase)
- ASF1B (anti-silencing function 1B histone chaperone)
- MYLK (myosin light chain kinase)
- SUZ12 (SUZ12 polycomb repressive complex 2 subunit)
- MRPS12 (mitochondrial ribosomal protein S12)
- KCNMA1 (potassium calcium-activated channel subfamily M alpha 1)
- CX3CR1 (C-X3-C motif chemokine receptor 1)
- UGT2B28 (UDP glucuronosyltransferase family 2 member B28)
- SLC37A4 (solute carrier family 37 member 4)
- COA3 (cytochrome c oxidase assembly factor 3)
- RFC5 (replication factor C subunit 5)
- RFC3 (replication factor C subunit 3)
- KCNJ16 (potassium inwardly rectifying channel subfamily J member 16)
- IMPA2 (inositol monophosphatase 2)
- POLD2 (DNA polymerase delta 2, accessory subunit)
- STRA13
- CDK1 (cyclin dependent kinase 1)
- GCDH (glutaryl-CoA dehydrogenase)
- MSMO1 (methylsterol monooxygenase 1)
- ABCB6 (ATP binding cassette subfamily B member 6 (LAN blood group))
- LGR5 (leucine rich repeat containing G protein-coupled receptor 5)
- BUB1 (BUB1 mitotic checkpoint serine/threonine kinase)
- CALR (calreticulin)
- LUM (lumican)
- TMEM97 (transmembrane protein 97)
- HMMR (hyaluronan mediated motility receptor)
- PIPOX (pipecolic acid and sarcosine oxidase)
- P4HB (prolyl 4-hydroxylase subunit beta)
- RBKS (ribokinase)
- PAGR1 (PAXIP1 associated glutamate rich protein 1)
- MEA1 (male-enhanced antigen 1)
- SLC2A4RG (SLC2A4 regulator)
- GAMT (guanidinoacetate N-methyltransferase)
- H2AX (H2A.X variant histone)
- MYBL1 (MYB proto-oncogene like 1)
- CPS1 (carbamoyl-phosphate synthase 1)
